Gene list: Bcl confidence highest regulated target, PMC6240390 (Table1)
Species: Homo sapiens
Database: Enrichr library Table Mining of CRISPR Studies
Study: PMC6240390
Set type: hits from tables of published CRISPR screens

Genes (46):
- AK4 (adenylate kinase 4)
- ARHGAP20 (Rho GTPase activating protein 20)
- ARVCF (ARVCF delta catenin family member)
- BST1 (bone marrow stromal cell antigen 1)
- CALM1 (calmodulin 1)
- CCR2 (C-C motif chemokine receptor 2)
- CD5 (CD5 molecule)
- CD72 (CD72 molecule)
- CHPF (chondroitin polymerizing factor)
- CNBD2 (cyclic nucleotide binding domain containing 2)
- COPRS (coordinator of PRMT5 and differentiation stimulator)
- CX3CR1 (C-X3-C motif chemokine receptor 1)
- DEF8 (differentially expressed in FDCP 8 homolog)
- DLX1 (distal-less homeobox 1)
- DYRK3 (dual specificity tyrosine phosphorylation regulated kinase 3)
- EVPL (envoplakin)
- FES (FES proto-oncogene, tyrosine kinase)
- GBP4 (guanylate binding protein 4)
- GIMAP4 (GTPase, IMAP family member 4)
- GPR141 (G protein-coupled receptor 141)
- HEYL (hes related family bHLH transcription factor with YRPW motif like)
- IL21R (interleukin 21 receptor)
- IRAK3 (interleukin 1 receptor associated kinase 3)
- KIF13A (kinesin family member 13A)
- LAG3 (lymphocyte activating 3)
- MYO1E (myosin IE)
- MZB1 (marginal zone B and B1 cell specific protein)
- NEURL3 (neuralized E3 ubiquitin protein ligase 3)
- OSBPL5 (oxysterol binding protein like 5)
- PEAR1 (platelet endothelial aggregation receptor 1)
- PLCG1 (phospholipase C gamma 1)
- PRTG (protogenin)
- RGS10 (regulator of G protein signaling 10)
- RGS3 (regulator of G protein signaling 3)
- SCCPDH (saccharopine dehydrogenase (putative))
- SH3BGRL2 (SH3 domain binding glutamate rich protein like 2)
- SLC45A3 (solute carrier family 45 member 3)
- SMIM5 (small integral membrane protein 5)
- SYNJ2 (synaptojanin 2)
- TGFB3 (transforming growth factor beta 3)
- TMEM198 (transmembrane protein 198)
- TOGARAM2 (TOG array regulator of axonemal microtubules 2)
- TRIM2 (tripartite motif containing 2)
- TTC38 (tetratricopeptide repeat domain 38)
- VSIG2 (V-set and immunoglobulin domain containing 2)
- ZCCHC18 (zinc finger CCHC-type containing 18)
